Gene set: CRCGN015_MCF10A.WT.HP_24H:D05
Species: Homo sapiens
Database: Harmonizome dataset Carcinogenome Chemical Perturbation Carcinogenicity Signatures
Description: fm550 perturbation at 24 h in MCF10A.WT.HP (Carcinogenome)
Set type: small molecule perturbation
Association: gene-small molecule perturbation associations by differential expression of gene following small molecule perturbation
Measurement: gene expression by L1000 assay

Increased expression (28):
IGHMBP2, MCOLN1, LAGE3, KLHL21, RELB, SPAG4, GATA3, BAMBI, GNA15, APBB2, TMX2, ACAA1, SLC39A1, SLC25A13, BTK, THNSL2, EMD, NSMF, ATP6AP1, PDLIM1, CGRRF1, CLSTN3, GFER, FAM174C, GLI1,
DPP3, NOL9, GPATCH3

Decreased expression (14):
INPP1 NLRP4 MAPKAPK3 CLPX RAI14 SORBS3 NT5DC2 RPA3 CD81 VAMP5 MTERF3 LRRC37A3 STN1 ACTMAP
